# FKBP10

Organism: Homo sapiens
Source: CM4AI KOLF21J CRISPRi Gene Perturbation Atlas, Harmonizome

Up-regulated genes (195):
AANAT, ACE, ACRBP, ADAD2, ADAMTSL2, AKR1B15, AMIGO3, ANKRD34A, ANKS4B, ANXA8, APOA5, APOBEC1, ARSF, ASB5, BAHCC1, BFAR, BNIP5, BTN2A2, C1QTNF1, C2orf81, C6orf62, CAGE1, CARD14, CATIP, CCDC116,
CCDC68, CCNT1, CD226, CD83, CDCP2, CFAP299, CFAP99, CLASP1, CLEC19A, CLEC20A, CMSS1, CORT, COX4I2, CRYBA1, CSAG3, CTAGE9, CYBB, CYP2C19, DDX43, DHRS9, DMGDH, DMRT3, DUOXA1, EDN1, EMC8,
EPB42, ERVFRD-1, FABP12, FGF7, FHIP1A, FIG4, FNDC8, FNDC9, FOXA2, FOXD1, FRG2C, GINS2, GJB5, GLIPR1L2, GLYATL3, GPR55, GPRIN3, GPX6, GREP1, GRHL3, GUCY2F, GZF1, H3C3, H4C12, HPSE,
HSF4, IL33, IZUMO1, KCNJ9, KLK6, KRIT1, KRT80, LCE7A, LCN1, LIPC, LOC124900192, LOC124902436, LPIN3, LRCOL1, LRRC56, LRRN4, LTK, LY6G6C, MAP3K19, MCM10, MEIOC, MISP, MITD1, MLIP, MLN,
MMD2, MRS2, MVB12B, MYO16, MYOC, NASP, NEUROG2, NFKB2, NLRP10, NPIPB8, NR1I3, NT5C1B, NWD2, OLAH, OR2L2, OR51I2, OR52A5, OR9H1, OSER1, OTOP2, OXGR1, PCDHB6, PDE6A, PEAR1, PGRMC1,
PIWIL4, PLEKHH2, PLPP6, POTEF, PROZ, PRSS55, PTX3, RAB36, RBBP4, RPL41, RSPO3, SAMD1, SCGB1A1, SCNN1G, SCTR, SDK1, SEMA7A, SH3D19, SLC22A13, SLC30A4, SLC34A2, SLC4A1, SMARCA5, SMIM23, SPDYC,
SPINK14, SPINK4, STING1, STN1, STRADA, STYXL2, SYMPK, TARM1, TAS2R13, TAS2R19, TBCEL, TBX10, TBX20, TCN1, TEX38, THRSP, THSD8, TIMP1, TLR4, TMEM235, TMPRSS11F, TPPP3, TPST1, TRIM15, TRIM42,
TRPV6, TSHZ1, TSPAN1, TTC31, TTN, TYR, UBE2W, UNKL, UPK1B, VIT, VPREB3, VSX1, VSX2, VTN, WDR38, WFDC1, WFDC6, WWC3, ZFP57, ZNF257
